Organism: Homo sapiens
Source: DSigDB
Evidence: expression signature from Connectivity Map microarrays

Down in PC3 cells (1):
- SLC16A3 (solute carrier family 16 member 3)

Compound: bromopride
